Gene list: Bisphenol A-100 mg/kg in Corn Oil-Rat-Kidney-3d
Species: Rattus norvegicus
Database: Enrichr library DrugMatrix
Set type: genes differentially expressed in rat or human cells and tissues after a compound
Resource: https://ntp.niehs.nih.gov/drugmatrix/

Up-regulated or higher (278):
Chpt1, Hrg, Lypla1, Tmem176a, Cltc, Asxl1, Stn1, Zfp638, Hadh, Pck1, Pld2, Ptges, Ddi2, Esd, Ier2, Retsat, Slco1a1, Tomm20, Chd1l, Slc39a13, Psmb4, Ccr5, Slc25a30, Igfbp3, Ubl3,
Hif1a, Atp6v1f, Psenen, Glul, Abca2, C2cd5, Capn15, Uqcrh, Fos, Ces1c, Mmp2, Ahcy, Srsf5, Ifrd1, Ca2, Krcc1, Tspan3, Tmem252, Adora3, Hmga2, Mrps15, Picalm, Ywhah, Upb1, Fh,
Asic3, Cnn3, F3, Cs, Rab29, Rfng, Uqcrc2, Vmp1, Rps20, Timm13, Ppp1cb, Timm8a1, Chchd3, Rfc1, Nprl2, Acadm, Ran, Pklr, Zc3h15-ps3, Derl1, Jun, Tmbim6, Camk2n1, Tcp11l2, Qki,
Mrps28, Nptxr, Trap1, Pabir1, Chmp6, Ephx2, C1qbp, Hpgd, Rps17, Zfyve21, Tgoln2, Ptcd3, Papss1, Nlgn2, Irf2bpl, Vegfa, Uba2, Inhbe, Cxcl16, Cmpk1, Serpini2, Psmd12, Txndc15, Txndc12, Umod,
Sdhd, Slc38a3, Banf1, Csrp1, Dhtkd1, Acyp1, Tmed9, Prrt1, Nit2, Fbl, Chst10, Araf, Id2, Plpbp, Jade1, Tomm22, Stard7, Slc45a3, Kank1, Dapk1, Rpl29, Smndc1, Zfand6, Rps7-ps20, Atp5f1a,
Rita1, Sod1, Nme2, Tsc22d2, Ndufs6, Perp, Ndfip1, Adra1b, Gdi2, Baat, Rps8, Zfp36l1, Dcxr, Rai14, Dyrk2, Fam111a, Cdh1, Ewsr1, Cxxc5, Pdlim4, Kcna2, Slc3a1, Rbm39, Napa, LOC690109,
Sae1, Cela1, Depp1, Eif3h, Dnaja2, Prlr, Rwdd4, Nop10, Luc7l2, Etnk1, Ugdh, Tm9sf2, Hmgb1, Ppp1r1b, Cryab, Pbld1, Nnt, Fam180a, Rpsa, Rps3a, Acadl, Trmt2a, Rida, Hibadh, Dstn,
Pacsin2, Pex5, Faap24, Btg2, Sult1a1, Sephs2, Cebpd, Sccpdh, Pecr, Gclc, Gtf2h5, Irf7, Slc4a4, Ctsh, Ptpn23, RGD1561181, Ivns1abp, Tmem183a, LOC103690178, Ccn2, Auh, Nudt4, Ppp4r3a, Gclm, Tfrc,
Mgat3, Aadat, Sostdc1, Pts, Pnrc1, Popdc2, Ccng1, Snrpel1, Vps51, Gamt, Ibsp, Dusp2, Ywhae, Fat1, Stt3b, Acss2, C10h5orf15, Calb1, Ghdc, Rpl35a, Scn4a, Fth1, Micos10, Cpq, Akr7a3,
Rpl23, Clta, Tacr1, Cdo1, Per1, Rps10, Alpk3, Mtss1, Sub1, Hrk, Glod5, Zfc3h1, Tomm34, Wls, Sult1c2a, Zfp36l2, Spp2, Lamp1, Ybx1, Ankrd13c, Rrp7a, Sdcbp, Psmc1, Sorbs1, Snx3,
Vdac3, Foxa3, Tpt1, Fhl1, Atp5mc3, Tmub1, Abhd17c, Trappc2, Mdh2, Loxl1, LOC100910973, Mtmr11, Aldh6a1, Atp6v1h, Imp4, Mrps30, Rps5, Rtl8a, Mtch2, Usp40, Xpo1, Ethe1, Dis3l, Zfp36, Abt1,
Mapk14, Sik1, Txnip

Down-regulated or lower (322):
Abhd14b, Acaa2, Acadvl, Acsl4, Acsm2, Acta2, Acy1, Adss2, Agxt2, Akr1a1, Akt2, Anapc11, Anpep, Ap2m1, Apcs, Apoe, Arhgap8, Arpc1a, Aspa, Atp5f1c, Atp5f1d, Atp5pb, Atp5po, Atp6v1c1, Bex3,
Bola3, Bpnt1, Bri3, Bsg, Btbd2, Btf3, Bzw1, C13h1orf115, C18h18orf32, Calm3, Calml4, Canx, Casr, Cavin3, Cbx6, Ccdc126, Ccdc47, Ccni, Cd74, Ciapin1, Cisd1, Clpp, Clpx, Cltrn, Cnot2,
Coa5, Col6a3, Comt, Coprs, Cops9, Copz1, Cotl1, Cox14, Cox17, Cox5a, Cox7a2l, Crat, Cryz, Cstb, Ctdsp1, Ctsd, Cuta, Cx3cl1, Cxcl12, Cxhxorf38, Cyb5a, Cycs, Cyp2e1, Dab2ip, Ddc,
Degs1, Dhrs1, Dhrs3, Dio1, Dnpep, Dpp7, Dpys, Dram2, Dus1l, Egf, Ehhadh, Eif2s1, Eif3g, Eif5, Entpd4, Epcam, Erp29, Ezr, Fahd1, Fam120a, Fbln5, Fbp1, Fbxw5, Flna, Fmo1,
Fn3k, Folr1, Furin, G0s2, Gadd45a, Gatm, Ggh, Glb1, Glmp, Glyatl2, Gnb1, Gnptg, Gpx3, Grn, Gsta2, Gsta3, Gstp1, Gstt3, Haao, Hand1, Hao2, Hcfc1r1, Hdhd2, Higd2a, HIST1H4B,
Hpn, Hsbp1, Hspa5, Hspa8, Hspe1, Iah1, Idh3g, Igfbp5, Igsf11, Immt, Inmt, Ip6k1, Itm2c, Jagn1, Kgd4, Khk, Kifc1, Klc1, Pnp, Krt7, Lamtor1, Ldha, Ldhd, LOC302085, Lrp2,
Lrpap1, Lsm10, Ltbp4, Macrod1, Maf, Manba, Manbal, Mat2b, Mbd3, Mcee, Mcrip2, Me1, Mgst1, Mif, Mpc1, Mrfap1, Mrpl15, Mrpl17, Mrpl28, Mrpl42, Mrpl53, Mrps12, Mrps16, Mrps24, Mrps25,
Mrps35, Mrps7, Msmo1, Msrb1, Nat8f3, Ndrg1, Ndufa3, Ndufa5, Ndufaf8, Ndufb10, Ndufb11, Ndufb5, Ndufb8, Nedd4, Nit1, Nr1h4, Nr2f6, Nrep, Nubp1, Nudt16l1, Odc1, P4hb, Pacc1, Pah, Pals1,
Park7, Pdzd11, Pfdn1, Pgap6, Pgk1, Pgls, Phb2, Pitpnb, Plac8, Plcg1, Plpp2, Pmpca, Pmvk, Pnpla2, Pnrc2, Polr2i, Ppp1ca, Prc1, Prdx2, Prelid1, Prmt2ip, Prodh2, Prph, Prpsap2, Psat1,
Psmb3, Psmb7, Psmd13, Psme2, Psph, Ptprj, Pttg1ip, Puf60, Rab11a, Rarres2, Rbm8a, Rbp1, Ren, RGD1564906, RGD1565889, Rhoc, Rnf10, Rnf5, Rnpep, Rpl10a, Rpl12, Rpl32, Rpl39, Rpl6, Rps11,
Rps15, Rps19, Rps6, RT1-Da, S100a16, Sar1b, Sat2, Sc5d, Scnm1, Scoc, Sdhb, Septin4, Serf2, Sert1, Sertad1, Sfrp2, Skap2, Slc17a5, Slc19a1, Slc22a1, Slc22a18, Slc22a2, Slc27a2, Slc2a5, Slc37a4,
Slc7a7, Snw1, Sparc, Spcs3, Sptbn1, Ssr2, Stmn1, Stmp1, Sumo3, Taldo1, Tbca, Tcp1, Tff3, Thada, Timm17a, Tln1, Tmed10, Tmed2, Tmem126a, Tmem14c, Tmem256, Tmem50b, Tmlhe, Tmt1a, Tnpo3,
Tollip, Triobp, Trir, Tsc22d1, Tst, Tuba1b, Tubb4b, Txn1, Uap1l1, Ube2r2, Ube2v2, Ubqln1, Ubxn6, Ucp2, Uso1, Uxt, Vps29, Wdr83os, Wfdc2, Xylb, Ythdf3, Zfp469
